# AE-88-WQ63_1uM

Organism: Homo sapiens
Source: Harmonizome dataset NIBR DRUG-seq U2OS MoA Box Gene Expression Profiles
Set type: drug perturbation
Association: gene-drug perturbation associations by differential expression of gene following drug perturbation
Measurement: gene expression by RNA-seq

Dose=1uM, Pictilisib, panPI3K inhibitor targeting PIK3CA, PIK3CB (Novartis, 17755052)

Increased expression (92):
NNMT, NPC2, CLPTM1L, RPS4X, RPL13A, HRNR, RPL3, PMEPA1, MT2A, RPL4, CCN2, RPL11, MT1E, IGFBP7, RPL5, SQSTM1, RPL19, TPT1, RPL15, RPL23, RPS15A, RPS3A, RPL10A, RPL7, SMIM29,
EEF1D, ITM2C, LGALS3BP, MRPL13, RPS6, RPS8, RPL26, EIF3L, GLRX, EEF1A1, RACK1, NBEAL1, VIM, IL18, CAV1, WDR45, NOP53, RPL37, RPL6, RPL12, IER3, PFDN5, RPS3, ITGB5, GAS6,
CMTM3, CDKN1C, CTSL, CTSB, RPL28, SERF2, RPS23, RPS16, TGM2, EIF3H, FXYD6-FXYD2, C5orf46, GPX4, RPL34, RSL24D1, HDAC5, SH3PXD2A, SLC25A3, RPL30, RPL27A, GRN, MYL12A, RPL9, TAGLN, GABARAP,
CLTB, LOXL1, RTRAF, WIPI2, YPEL3, MAF1, POLD4, EDN1, GNAS, RPL7A, MIMS2, MT1H, ZNF554, FRMD6, CYB5R3, RPS24, RPS13

Decreased expression (125):
DDIT4, LOC112694756, PSMD8, PHGDH, NDUFAF8, TUBB4B, CCT7, TPI1, DTYMK, CENPM, COX8A, JPT1, TFDP1, BIRC5, AP2S1, UPP1, MRPS11, LMNA, ATP5MC1, RRM2, PRDX1, ADRM1, TUBG1, SIVA1, UBE2C,
COTL1, GPT2, PGK1, DHRS2, EIF6, ATOX1, NDUFB10, EIF4EBP1, TUBA1B, NES, EBNA1BP2, LSM7, POLR2E, IPO4, SCD, TUBB2B, PSMC3, NUDT16L1, GPC1, MTHFD2, CENPX, HSPB1, LDHA, DNAJA1, NME1,
SDC1, CENPO, AURKA, SNRPC, HAX1, ENO1, NDUFA9, UQCR10, GAPDH, CDCA3, SERPINH1, ATP5MF, CHAC1, CRABP2, MRPS34, SNRPB, RRP36, XRCC6, HSD17B10, UQCC2, MAGED1, MRPL12, TOMM5, NEDD8, AIFM2,
PFDN2, HSPA1A, RBM3, CINP, RRM1, TOMM40, EIF5AL1, POLR2F, NTMT1, PGP, PRPF19, POC1A, TXNL4A, MYDGF, EDN2, UBB, WDR46, THY1, CYCS, EIF4A3, POLR2L, TIMM10, CD320, MRPL41, MRPL58,
ECHS1, SDF2L1, NOL12, PTCD1, PAF1, MTG1, YWHAQ, BOP1, RAB7B, NDUFS6, MEA1, PLOD1, HSP90AB1, DEF8, DNAJC5, SEM1, BAIAP2, CCNI, CCL26, PDZD2, SEC61A1, KRT10, TUBB2A, PPIE, GPR146

Link: https://pubchem.ncbi.nlm.nih.gov/compound/17755052
